Gene set: EREG
Species: Homo sapiens
Database: Enrichr library LINCS L1000 CRISPR KO Consensus Sigs
Set type: genes differentially expressed after knockdown, knockout, mutation or overexpression of the named gene
Resource: https://maayanlab.cloud/sigcom-lincs/#/Download

Up-regulated or higher (242):
ABCC1 ACKR3 ADM AIDA AMOTL2 AP3D1 APLP2 ARNT2 ARPP19 ASS1 ATP9A AURKB AUTS2 BEX1 BMP2 BRINP1 CA2 CACNA2D2 CADM1 CAMK2N1 CAV1 CBS CBX1 CD200 CD93
CDC42BPB CDC42EP3 CDIPT CGA CHST1 CKB COL4A5 CPB1 CPE CSAD CX3CL1 CXADR CXCL10 CXCL11 CXCL14 CXCL9 DACH1 DAPK1 DCLK1 DDX17 DDX21 DDX3X DENND5A DKK3 DLC1
DNAJA3 DOCK9 DPYSL3 DRAM1 DST DTX4 ECPAS EEF1A2 EGR3 EIF2S3 EIF4G2 EIF5A EPB41L3 ESYT1 ETS2 EXT1 FAIM FAM13A FBN2 FBP1 FGFR1 FLRT3 FNBP1L FNDC3B FRY
FZD5 GAB2 GAL GALNT6 GBP1 GBP2 GCC2 GJA1 GREB1 GRK5 GRP GTPBP2 HELLS HNRNPA3 HNRNPH3 HNRNPM HNRNPU HOXB5 HOXB6 HSP90AB1 HYOU1 IDO1 IGF2BP3 IGF2R IGFBP5
IL32 INA IPO7 ITSN1 JCAD KCNK3 KCTD14 KDR KIF1A KRT18 L1CAM LDOC1 LIMCH1 LMO3 LOXL2 LPCAT1 LRP4 LSM5 MACF1 MAN2A1 MAST4 MCL1 MEIS2 MEX3D MGLL
MGRN1 MMP2 MTUS1 MYO10 MYO1D NANOG NAV2 NBPF10 NCALD NCOA2 NCOR2 NDRG1 NEDD9 NEFH NID1 NINL NKX2-1 NONO NPIPB3 NPTX1 NR4A2 OBSL1 OGT OSBPL10 P4HB
PAFAH1B1 PBX3 PCK1 PCSK1 PELI1 PGGHG PHIP PHKA2 PIK3C2B PLCB4 PLEKHM1 PLIN2 POGK PPP2CB PRKDC PRR11 PRUNE2 PSMD2 PTBP1 PTPRE PXDN RAI2 RANBP2 RBM34 RBPMS
REEP1 RET RGCC RGS5 RNF128 RNF38 RPL10 RPS6KA2 RRS1 RTN2 RTN4 SARAF SCD SCG3 SCGB1D2 SCGN SCUBE2 SDC3 SDC4 SEC14L1 SEMA6A SERPINA1 SEZ6L2 SGK1 SIRPA
SIRT3 SLC25A6 SLC38A1 SLC7A11 SMC1A SNAP25 SNX7 SPRED2 SRSF1 SRSF4 STC2 STIP1 STX16 SYBU TBX3 TENT4A TKT TLE2 TLR4 TMEFF1 TMEM131 TMEM176B TNS3 TOX TPP1
TRIB3 TTC39A TUBB2B TXLNA UBA6 UBR4 VANGL1 WASHC5 XPO7 ZBTB20 ZC3HAV1 ZFAND5 ZNF160 ZNF512B ZNF611 ZNF638 ZNF83

Down-regulated or lower (243):
ACAT1, ADH1B, ADK, AK1, AKR1B10, ALDH1A1, ALDH1A3, ALDH3A1, ANXA1, APOO, ARPC1B, ATOX1, ATP5F1C, ATP6V1D, BAMBI, BBOF1, BLVRB, BMP4, BTK, BUD31, C1R, C1S, C3, CAPN1, CCL19,
CD48, CD59, CD69, CD9, CDC42, CEBPA, CENPU, CETN2, CHP1, CHPT1, CHRDL1, CIB1, CLEC11A, CMC2, COMMD8, COPS7A, COQ8A, CRNN, CSRP2, CST7, CSTA, CSTB, CTSK, CXCL1, CXCL12,
CXCL5, CXCL8, CYBA, CYP1B1, DCK, DCN, DCXR, DIMT1, DNAJC15, DPM3, DSG3, EAF2, EAPP, EIF1AY, EMP1, ENDOG, ETNK1, EXOSC4, F12, FABP5, FABP7, FAM162A, FAM216A, FAP, FCGR2B,
FGFBP1, FKBP10, FKBP11, FMO3, FOXC1, FUCA1, FXYD1, FXYD3, GABRP, GALNT1, GLT8D1, GNG7, GOLT1B, GPM6B, GPRC5A, GPX2, HIGD1A, HPRT1, HSBP1, HSPA14, HTRA1, IDH2, IDI1, IER3IP1, IFT20,
IGFBP4, IGLL1, IKBKE, IL1RN, ITGAE, JCHAIN, KDELR3, KLF2, KRT10, KRT13, KRT14, KRT15, KRT19, KRT5, KRT6A, KRT6B, KYNU, LAT2, LCN2, LIPA, LMO4, LPXN, LRRC23, LSP1, LTF,
LXN, LY6D, LY86, MAGED1, MAL, MBP, METRN, MGP, MLF1, MNAT1, MPO, MREG, MRPS33, MRPS35, MSMB, MT1X, MUC1, MUC5AC, MUC5B, MYB, NCF4, NDRG2, NDUFA3, NPC2, NR2F2,
OAT, OGFRL1, ORC5, OXSM, P2RX5, PCCB, PCOLCE2, PCTP, PDLIM3, PHYH, PI3, PIR, PITX1, PLAC8, PLTP, POLB, POLR2F, POLR2G, POU2AF1, PPP2R3C, PROM1, PSCA, PSMB3, PSME1, PTGES,
PTX3, RARRES1, RCAN1, REEP5, RER1, RHCG, RPA3, RPL26L1, S100A12, S100A14, S100A2, S100A7, S100A8, S100A9, S100B, S100P, SASH3, SCAND1, SCEL, SERPINB3, SERPINB4, SERPINB5, SERPINE2, SERPINF1, SFRP1,
SFRP4, SH3BGR, SKP1, SLC27A5, SLC38A6, SLPI, SPP1, SPRR1A, SPRR1B, SPRR2B, SPRR3, SRPRB, SRPX, SRPX2, SSBP2, STEAP1, SYNGR2, TACSTD2, TCL1A, TCN1, TENT5C, TFPI, TM4SF1, TMED3, TMEM100,
TMEM231, TMPRSS11D, TPSAB1, TPSB2, TRAPPC2L, TRIM29, TSPAN1, TSPAN6, TSPYL5, UAP1, UBL3, VAMP8, VCAM1, VRK1, YBX3, ZNF185, ZNF226, ZNHIT1
